A549 SB431542 1ΜM 24H
Homo sapiens, Enrichr library Sciplex Drug Perturbation Signatures 2025

Set type: genes differentially expressed after treatment with a drug or compound
Resource: https://jaspar.elixir.no/

Up-regulated or higher (498):
AAK1, AATF, ABCC2, ABHD12, ABHD3, ABI2, ABTB3, ACACA, ACTN4, ADCY9, ADPGK, AGFG1, AKAP10, AKR1C1, AKR1C3, ALCAM, ALDH1A1, ALDH3A1, ALDH3A2, ANKRD11, ANLN, ANXA1, ANXA2, AP1B1, AP2B1,
AP2S1, APBA2, ARB2A, AREG, ARHGAP24, ARHGAP32, ASAP1, ASPH, ASPM, ATAD2, ATL3, ATP5MC2, ATP9B, ATXN10, ATXN2, AVL9, B4GALT5, BAZ1B, BCL2L1, BCL2L12, BDP1, BECN1, BICD1, BLMH, BMPR1A,
BRCA1, BRF1, BRIP1, CALM2, CAMK2G, CASK, CBR1, CCDC57, CCDC93, CCND1, CCND3, CCNI, CD99L2, CDAN1, CDIN1, CDK6, CDYL, CEMIP2, CENPB, CENPF, CENPK, CENPP, CEP112, CEP120, CEP128,
CFDP1, CHCHD10, CHCHD3, CHD4, CHD6, CKAP5, CLIP1, CLN6, CLSTN3, CMIP, CMTM8, CNKSR3, CNOT10, CNTN1, COG4, CORO1C, COX6B1, CPLANE1, CTDSPL2, CUEDC1, CUX1, CYRIB, DBI, DDHD2, DDX10,
DDX24, DDX50, DDX56, DENND5B, DENR, DGKG, DHDDS, DHX34, DIAPH2, DIAPH3, DIDO1, DIPK1A, DIS3L, DNA2, DNAJC1, DNMBP, DOCK10, DOCK9, DTL, DUSP16, DUSP5, EDF1, EIF2S1, EIF4B, EIF5B,
EMP2, ENAH, ENO1, EPHA6, EPRS1, EREG, ERGIC1, EVA1C, EVI5, EXT1, FAM217B, FANCA, FANCC, FBXL17, FIGN, FLNB, FNBP4, FOXK2, FRAS1, FRMD3, FRYL, FUBP3, G3BP1, GAB2, GALNT14,
GANAB, GAPDH, GART, GCLC, GGA3, GLIS3, GNG12, GNL2, GNPDA1, GOLGA1, GPD2, GPHN, GRB2, GSTCD, GSTP1, HDAC4, HDGF, HDGFL2, HERC4, HJURP, HMGXB4, HNRNPH1, HSPA9, HSPD1, IGF2BP1,
IGF2BP3, IMMT, INAVA, INHBB, INVS, IQCB1, ISG20L2, ITGB3BP, KANSL1, KANSL3, KATNBL1, KCTD1, KIAA0232, KIAA0930, KIAA1328, KIF11, KIF18B, KIF23, KIF27, KLHL5, KNTC1, KPNA4, KPNB1, KRT18, KRT8,
LAMA5, LARP1, LARS1, LBR, LDLR, LGR4, LIMS1, LMNB1, LOC112694756, LPIN1, LRBA, LRIG1, LRP8, LRPPRC, LRRC8A, LSM14A, LUC7L2, MACROD1, MAPKAP1, MARK2, MAST2, MAVS, MBNL1, MCM10, MCM7,
MED13L, MED27, MEIS2, MELK, MGA, MGAT5, MGME1, MGST1, MGST3, MIDEAS, MINDY2, MMS22L, MPG, MPHOSPH9, MRE11, MRPS27, MRPS34, MSH6, MSI2, MSL2, MTCL1, MTIF2, MTMR12, MTR, MYADM,
MYBL2, MYDGF, MYL6, MYO18A, MYO5C, MYOF, MYRF, NAA20, NAA25, NACA, NAGLU, NAP1L1, NCOA6, NEBL, NEDD4L, NEDD9, NFATC2IP, NOP56, NQO1, NRCAM, NSD2, NSMCE1, NUCKS1, NUDC, NUP153,
NUP98, OLA1, OSBPL10, OXNAD1, PARD3, PARP1, PARPBP, PAWR, PBK, PBX1, PCCA, PCGF6, PDE3A, PDE4B, PDE7B, PDGFD, PDIA6, PDS5A, PDSS2, PEDS1, PHF12, PHF14, PHGDH, PHTF2, PHYKPL,
PIBF1, PIEZO1, PIP4K2A, PIP5K1A, PKN1, PLCH1, PLEC, PLEKHA6, PM20D1, PNN, PNPT1, POLA2, POLK, POLR2L, POLR3A, POTEF, PPFIBP2, PPP1R12A, PPP1R13B, PPP2R1B, PPP2R2C, PPP2R5E, PPP4R1, PRELID1, PRG2,
PRIM2, PRKDC, PRKRIP1, PSMA1, PTK2, PUS7, RAB10, RAB11FIP2, RAD18, RAD23A, RAD51B, RAI1, RAPGEF1, RBFOX2, RBL1, RBM10, RBM47, RECQL5, REV3L, RHOBTB3, RNASE3, RNF103-CHMP3, RNF43, RNPS1, RPAP2,
RPAP3, RPL19, RPL31, RPL32, RPL39, RPL6, RPLP1, RPLP2, RPRD2, RPS11, RPS29, RPTOR, RRAS2, RRBP1, S100A10, SAE1, SCAF11, SCARB2, SCYL3, SDCCAG8, SEC11A, SEC14L1, SEPTIN9, SETD2, SETD5,
SHLD2, SKA2, SLC11A2, SLC1A5, SLC25A16, SLC35F3, SLC38A6, SLC39A11, SLC3A2, SLC45A4, SLCO3A1, SLF2, SMAD3, SMCHD1, SMG9, SMURF1, SMYD4, SNRPB, SNRPD2, SOCS4, SOCS6, SPC24, SPIDR, SQSTM1, SRFBP1,
SRGAP2B, SRGN, SRRM5, ST3GAL1, ST7L, STAG2, STIL, STIM1, STIP1, STRN, STRN3, TACC1, TACC3, TAF3, TAF6, TASOR2, TBC1D14, TBC1D5, TBCD, TBL1XR1, TET3, TFDP1, TFDP2, TGFBR2, TGFBR3,
TGIF1, THSD4, TIMELESS, TK1, TKT, TLE1, TMED10, TMEM11, TMOD3, TMPO, TMTC2, TNFRSF10A, TNFRSF1A, TNPO3, TNRC18, TNS3, TOP2A, TPI1, TRAK1, TRIM33, TRIM56, TSPAN4, TTC7A, TUBA1B, TUBB,
TUBGCP3, TUBGCP5, TUFM, TXN2, TXNRD1, UBA2, UBAC2, UBASH3B, UBE2E2, UBE2G1, UBE2G2, UBE2R2, UBE3C, UBE3D, UBL4A, UBTD2, UBTF, UBXN4, UGDH, UQCR11, USP25, USP3, USP37, USP9Y, UXT,
VASP, VKORC1L1, VPS45, WDHD1, WDR33, WDR62, WWOX, XRCC6, YARS1, ZCCHC14, ZCCHC8, ZDHHC17, ZFC3H1, ZFP62, ZMYND8, ZNF217, ZNF618, ZNF652, ZNF710, ZNRF3, ZRANB3, ZSCAN5A, ZZEF1

Down-regulated or lower (499):
ABCC1, ABCC3, ABCC4, ABL2, ABLIM1, ACACB, ACBD6, ACER3, ACSL3, ACTN1, ACYP2, ADAM10, ADIPOR2, ADNP2, AFF4, AGAP1, AHCYL1, AHNAK, AHNAK2, AKAP1, AKAP13, AKR1B1, AKT3, ANK3, ANKRD28,
ANXA4, AOPEP, AP1G1, AP2A2, ARFGEF1, ARHGAP10, ARHGAP18, ARHGAP26, ARHGEF28, ARID1B, ARID4B, ARL15, ARMH3, ARPP19, ARSD, ASH1L, ATOSA, ATP1B1, ATP1B3, ATP2A2, ATXN3, AUTS2, AVEN, AVPI1, B4GALT1,
BAIAP2L1, BASP1, BCAS3, BHLHE40, BICC1, BIRC6, BLVRB, BMPR1B, BMPR2, BNIP2, BRD2, CA12, CACNA1D, CADM2, CALR, CALU, CCAR1, CCDC91, CCSER2, CD151, CD63, CDC42BPB, CDC42SE2, CDK13, CDS2,
CEP170, CFH, CFLAR, CHD3, CHD9, CHPT1, CKAP4, CLCN3, CLCN4, CLPTM1, CLTA, CLU, CNOT2, CNTNAP3B, COL4A5, COPA, CP, CPPED1, CPT1A, CREBBP, CRIM1, CRK, CSGALNACT1, CST3, CSTPP1,
CTSD, CTSL, CYP24A1, DDX46, DENND4C, DGUOK, DHRS3, DHX57, DIAPH1, DNAJC10, DNAJC11, DNAJC22, DOCK1, DOP1B, DST, DYNC1H1, ECE1, EEF1A1, EEF1D, EFNA5, EHBP1, EIF3H, EIF4G3, ELOF1, EML4,
ENSA, EPAS1, EPB41L1, EPB41L2, ERBIN, ERC1, ERC2, ERCC6L2, ERRFI1, ESCO1, ETNK1, EXOC2, EXT2, EZR, FAM107B, FAT1, FBXO34, FCGBP, FCHSD2, FER, FGA, FGD4, FGFR1, FGG, FGL1,
FILIP1, FKBP10, FN1, FNDC3A, FOCAD, FOXP1, FTO, G3BP2, GALNT10, GALNT2, GAN, GATA3, GBE1, GCC2, GFPT1, GGNBP2, GIPC1, GKAP1, GMPS, GNE, GOLGA4, GOLGB1, GOLM1, GPATCH8, GPCPD1,
GPR107, GPRC5A, GPRIN3, GRAMD1A, GRID1, H3-3B, HACD3, HECTD1, HERC2, HIF1A, HIP1, HLA-E, HMBOX1, HNRNPL, HNRNPUL1, HOOK3, HSP90B1, ICE2, IDS, IER3, IFT88, IGF1R, IGFBP4, IL18, IMMP2L,
INPP4B, IPO7, IQGAP2, IRS2, ITGA6, ITGB1, ITGB4, ITM2B, JARID2, JMJD1C, JUP, KCNT2, KDELR1, KDELR2, KDM5A, KHDRBS1, KIAA1549, KIDINS220, KIF14, KIF21A, KIFC3, KLF12, KRCC1, KRT81, KTN1,
KYNU, LAMC1, LAMP2, LDHA, LDLRAD4, LGALS12, LIMCH1, LPCAT3, LPGAT1, LRP10, LRP6, LTBP1, LUC7L, MACF1, MAGI3, MAP1B, MAP7, MARCHF7, MCU, MDM2, MEGF9, METTL16, MFSD6, MIA3, MKLN1,
MLPH, MLXIP, MORC3, MRPL13, MRTFA, MTG2, MTHFD1L, MTUS1, MUC5B, MYO10, MYO1E, N4BP2L2, NBEA, NBEAL1, NCOA1, NCOA3, NCOA7, NCOR1, NCOR2, NECTIN2, NEDD4, NFIA, NFIB, NIPBL, NONO,
NOVA1, NPAS2, NR1D2, NR2C2, NR3C1, NR4A1, NR4A2, NRDC, NSD3, NSMCE2, NUFIP2, NUMB, NUP160, ORC5, P3H2, P4HB, PAIP2, PAPOLA, PAPPA, PARP14, PCBD1, PCDH9, PCDHB16, PCED1B, PDE4D,
PDE8A, PDIA4, PDLIM5, PDXK, PDZD8, PER2, PERP, PFN1, PGRMC1, PHF21A, PHLDB2, PHLPP2, PICALM, PIK3CB, PITPNA, PITPNC1, PKM, PKN2, PLA2G4A, PLCB1, PLD5, PMEPA1, POC1B, POLR2A, PON2,
PPARG, PPM1D, PPP1R21, PPP2CB, PPP6R3, PRICKLE2, PRKCA, PRKCE, PRSS23, PSMD1, PSME4, PTBP3, PTGR1, PTPRK, PTPRM, PTPRS, PUM1, PVR, QSER1, RAB3GAP2, RAB6A, RABGAP1L, RAI14, RALGAPA2, RALY,
RAP1B, RAP1GAP2, RASA2, RB1CC1, RBFOX3, RBM26, RBM39, RBM6, RERE, RFX7, RHPN2, RNF115, RNF138, RNF145, RNF149, RNF19A, RNF213, RPL13A, RPL15, RPL8, RPLP0, RPS12, RPS14, RPS18, RPS3,
RPS6, RPS6KA3, RPS6KB1, RSF1, RSPO3, RTN4, S100A4, S100A6, SCD, SEL1L3, SEMA3C, SERPINE1, SESTD1, SETD7, SFTPA2, SFXN5, SGCE, SHANK2, SHTN1, SIPA1L3, SKIL, SLC12A2, SLC22A3, SLC23A1, SLC25A13,
SLC25A37, SLC2A1, SLC2A3, SLC35F5, SLC36A4, SLC38A10, SLC41A2, SMAD2, SMG6, SMOC1, SNX14, SNX27, SOX4, SPATS2, SPIRE1, SPNS1, SPPL2A, SPTBN1, SREBF1, SRRM2, SSH2, ST3GAL2, ST6GAL2, STOX2, STX8,
SUPT3H, SYNJ2BP, SYNRG, SYT1, TACC2, TANC1, TANC2, TAOK3, TBC1D8, TCF12, TCP11L1, TDRP, TES, TFF1, TFPI, TGFBI, TGOLN2, THSD7A, TMBIM6, TMED8, TMEM131, TMEM39A, TNFRSF10B, TNRC6B, TOM1L2,
TP63, TPM4, TPT1, TRAF3, TRAM1, TRIM28, TRIM37, TRIP12, TRPM7, TSPAN14, TTC1, TTC17, TTC28, TUT4, TXNDC11, TYW1, UBAP1, UBAP2, UBE2H, UBE2K, UNC13A, UNC13B, URI1, USP32, USP36,
UTP18, UTRN, VCAN, VCP, VPS13B, VPS13C, VPS41, VPS54, VTA1, VTI1A, WDR44, WDR59, WIPF1, WSB1, WWC3, YIPF4, YIPF6, YME1L1, YWHAZ, ZBTB20, ZBTB43, ZFYVE9, ZNF609, ZSWIM6
